MGS784 Murine age14wk heart left coronary artery ligation v sham E-MEXP-2446
Mus musculus, Enrichr library SysMyo Muscle Gene Sets

Study: E-MEXP-2446
Set type: genes differentially expressed in disease samples or models against controls
Resource: http://sys-myo.rhcloud.com/

Down-regulated or lower (12):
- Acot1 (acyl-CoA thioesterase 1)
- Ap4s1 (adaptor-related protein complex AP-4, sigma 1)
- Apbb1 (amyloid beta precursor protein binding family B member 1)
- Fitm2 (fat storage-inducing transmembrane protein 2)
- Gstk1 (glutathione S-transferase kappa 1)
- Hcar2 (hydroxycarboxylic acid receptor 2)
- Hopx (HOP homeobox)
- Impa2 (inositol monophosphatase 2)
- Isx (intestine specific homeobox)
- Lamb3 (laminin, beta 3)
- Pomc (pro-opiomelanocortin-alpha)
- Zfp612 (zinc finger protein 612)
